# CPC009 PC3 24H-BRD-K39829853-10.0

Organism: Homo sapiens
Source: Enrichr library LINCS L1000 Chem Pert
Set type: genes differentially expressed after treatment with a drug or compound
Resource: https://clue.io/

Up-regulated or higher (29):
ADCY2, ADCYAP1, ADH5, AKT1, ALDH3A2, ANP32A, APOE, ASRGL1, ATF1, ATOSB, ATP2B1, C5, CDH3, CDKN2D, CFH, CYP2W1, FGA, GRID2, GYS1, HNRNPH3, HSD17B11, JUN, NEU2, OGT, PTK2B,
RBM15B, SHTN1, SNCA, UBQLN2

Down-regulated or lower (14):
ARL1 ATP6V1D ATP8B4 AURKA AXIN1 CHRNA3 EGFR GDPD5 GPX7 HADHA LCOR LYRM1 OXCT1 ZSCAN2
